Organism: Mus musculus
Source: Enrichr library HDSigDB Mouse 2021
Set type: gene signatures collected for Huntington's disease research
Resource: https://www.hdinhd.org/

Genes (372):
Abcf1, Abhd18, Acta2, Adam19, Adcy9, Adgrb1, Afap1, Ahnak, Akap1, Akap5, Akna, Alg1, Amelx, Ampd2, Ankrd34a, Antxr2, Anxa11, Ap4m1, Arhgap22, Arhgef12, Arhgef28, Arhgef7, Arvcf, Asic3, Astn2,
Atad2, Atoh8, Auts2, Axin2, B2m, B3glct, B4galt1, Bach2, Bahcc1, Bcan, Bcl3, Bcor, Bhlhe40, Brf1, Brms1, Bsn, Btbd6, Cacna1g, Cacnb2, Cacul1, Ccdc163, Ccdc42, Cct7, Cdh24, Celf1,
Chn2, Chp1, Clk4, Cmbl, Cnih1, Cnksr3, Cntnap2, Col16a1, Copg2, Coro7, Cox7a1, Cpa2, Cradd, Creb3l2, Crip2, Crtac1, Csnk1d, Ctps2, Dab2ip, Dazl, Ddx3x, Ddx3y, Dennd1b, Dio2, Dkkl1,
Dlx5, Dmrta2, Dnai1, Dnmt3a, Drd4, Dst, Dysf, Eef1g, Efhc2, Ehbp1l1, Eif1ax, Eif3a, Eif4h, Enc1, Entpd3, Erbb2, Ero1a, Esyt1, Exd1, Fam219a, Farp1, Fas, Fbxo21, Fbxo34, Fer,
Fezf2, Fgf2, Fkbp5, Flacc1, Fosl2, Foxn3, Frmd4a, Fxyd6, Gabra2, Galnt18, Gar1, Gas7, Gemin8, Gga2, Gm773, Gnaq, Gng7, Gpc6, Gulp1, Hapln2, Hdac7, Hectd3, Heph, Hras, Hs2st1,
Hsfy2, Hspb7, Htr2a, Htra1, Huwe1, Ier5, Igf1r, Intu, Iqsec2, Irs1, Isg20l2, Jam2, Jph3, Kank1, Kcnj11, Kcnk15, Kcnq4, Kdm5c, Kdm5d, Kdm6a, Kif20b, Kirrel3, Klf6, Klhl3, Lamc1,
Ldb3, Lepr, Leprot, Lgals1, Lhfpl2, Lhx2, Lhx4, Lhx9, Lox, Loxl2, Lyar, Lysmd2, Mab21l4, Maml1, Map2k3, Map3k20, Map3k8, Mapre2, Mapt, Maz, Mcc, Mcm7, Me3, Mef2c, Meis1,
Mex3a, Mfsd8, Mgat2, Micu2, Mideas, Mmachc, Mnd1, Morn1, Mpzl1, Mr1, Mreg, Mrps18a, Ms4a4a, Msh2, Msi2, Mtarc2, Mthfd1l, Mus81, Myof, Myom2, Nab2, Nbeal2, Nck2, Nek6, Nfkb2,
Nhs, Ninj2, Nmt1, Nphp4, Nrg2, Nrxn3, Nsun5, Ntng2, Nudt15, Nxn, Odc1, Oprl1, Orai2, Pacs1, Pak1, Parp2, Pcdh11x, Pcdhga1, Pcdhga10, Pcdhga11, Pcdhga12, Pcdhga2, Pcdhga3, Pcdhga4, Pcdhga5,
Pcdhga6, Pcdhga7, Pcdhga8, Pcdhga9, Pcdhgb1, Pcdhgb2, Pcdhgb4, Pcdhgb5, Pcdhgb6, Pcdhgb7, Pcdhgc3, Pcdhgc4, Pcdhgc5, Pde6b, Pde7b, Pfkl, Pgrmc2, Phf1, Phtf1, Pitpnm1, Plekha2, Plekhh3, Plekho1, Plin1, Plod1,
Ppp1r9b, Ppp2r2b, Pradc1, Prdm9, Prkaca, Prkx, Prmt8, Prr5, Prr7, Psma6, Psmb8, Ptk2b, Pwwp2b, Rab1b, Rad51, Ramp1, Ranbp2, Rapgefl1, Rara, Rarg, Rasal1, Raver2, Rbfox2, Rere, Rfx4,
Rgl2, Rgmb, Rgs19, Rhobtb3, Rilp, Rin1, Rinl, Rnaseh2c, Rora, Rpl36a, Rpl36al, Rps4x, Rrs1, S100a6, Satl1, Sbf2, Scn4b, Sdccag8, Selenoo, Setd1b, Sgk3, Shf, Ski, Slc18b1, Slc1a4,
Slc25a22, Slc25a38, Slc27a1, Slc2a3, Slc6a12, Slc8a2, Smu1, Smurf2, Snw1, Sod1, Sorbs3, Sord, Spidr, Spmip8, Spock2, Sptbn1, Sptbn4, Ssbp3, Ssbp4, Sstr1, St3gal6, Stat6, Stim1, Stk11, Taf1,
Tbc1d10b, Tbl1x, Tdg, Tead2, Tgfb3, Tiparp, Tmem109, Tmem41a, Tmem87b, Tmsb4x, Tmtc4, Tnfrsf1a, Tnrc18, Tollip, Tomm20, Traf5, Trap1, Trio, Tsga13, Ttbk1, Ttll10, Ttyh3, Tubb3, Twf2, Ubxn7,
Urod, Usp53, Usp9x, Usp9y, Uty, Vasn, Vps26c, Vps53, Vstm2b, Wdr17, Wsb2, Xk, Xylt1, Ybx2, Ypel4, Zbtb49, Zeb1, Zfx, Zic1, Zic3, Zic4, Zrsr2-ps1

Gene set: Locuses With Decreased DNA Methylation In Frontal Lobe Region Of AD Vs Control GSE72778
Study: GSE72778
